# ILK knockdown 96h HEPG2

Organism: Homo sapiens
Source: Enrichr library L1000 Kinase and GPCR Perturbations
Set type: genes differentially expressed after knockdown, knockout, mutation or overexpression of the named gene
Resource: https://clue.io/

Up-regulated or higher (300):
RASA1, PCDHGA8, MADCAM1, SIGLEC5, HOXA2, SPN, PTGES3, RARS2, SYCE1L, GFRA2, CCDC40, DDR1-DT, KIAA1549L, CDKN2A-AS1, GPR25, MMP25, RANBP17, SLC14A2, MTF2, HOXA3, PCNX2, CDON, EDA, SUPT20H, FRS3,
IL21, TIMM8A, DOC2A, CDK5R1, PRKCG, A4GALT, RAB26, PDPR, SLC2A11, PCYT1B, ABCA2, AAK1, ZBP1, VPS50, RPA4, ACKR5, IQCK, IL5RA, SCAND2P, FBXO41, KIF24, TRADD, PDX1, RPL10A, BAZ1A,
TRAF6, ATG4B, TBX4, LOC100131298, AP3B2, HBB, CYLC1, ASMT, LHX5, CR1, TRPV1, SLC38A12, DMC1, LOC646934, DOCK9, TTLL5, CCDC82, EFR3B, ZNF613, ZNF574, ZFTRAF1, PDE6H, ATP6V1G2, IL33R, STAB2,
PDIA5, BIN3-IT1, KCNC2, USP22, GPR132, POU6F1, RRN3P1, ZNF355P, ESR1, HNRNPA3P1, SAMD14, SNHG20, SHANK2, HYDIN, N4BP3, TSC22D2, ELP3, LILRB3, TRIM62, ZNF839, ARSD, TRIM48, CRYBA4, DTNB, RAI1,
AMN, DHX34, CHRNB3, CNR1, RGS6, TBR1, PWAR5, EPB41L5, NPY2R, HGS, MAPK8IP3, C5AR2, PPARD, BTF3, OR1F2P, ALG13, GPR32, PIK3R4, ATG12, ANKS1B, MEF2D, CLN8, KCNV1, RDH8, R3HDM1,
TTC9, GSTT4, GABRG2, EXOC7, FAM66D, MMP16, ZNF8, CCDC57, ANKMY1, RIMS1, CSPP1, HAND2, NTN3, MAGIX, MTNR1A, GOSR2, NCOR2, URB1, NPAS1, SLC25A42, MZF1, FRMD4A, MYH15, LPA, IL3,
TAS2R13, ADGRV1, RPL37, MROH9, LOC100131510, FCN2, RBM12B-AS1, ATAT1, ELAVL2, TLX2, CA6, CROCCP3, VPS52, NYX, UNC5C, VHL, GPR173, BMP10, SCRN3, CFAP70, SNTG2, AP5Z1, N4BP2L1, RBMXL2, SLC6A2,
B3GALT1, GAL3ST4, HS3ST3B1, TBCD, ATP2A2, CFAP74, KRABD4, OGA, LPAR4, FAM182B, RAB40AL, SPICE1, NPHP1, SOCS1, VPS53, POFUT2, DND1, HIF1A, PCDHA2, ERC2-IT1, CCDC30, RAB6A, AKAP6, LOC100130331, MYF5,
LOC100129648, PRX, BRAF, ZNF157, EGFR, ADRA1A, IKZF4, AKIRIN2-AS1, LINC00474, PRKAR1B, F2RL3, ST20, KIF2A, DYSF, FAM124B, PCNX1, EED, IFNA6, CABP1, SPAM1, ZNF408, H2AC15, NDUFAF7, PEX16, OR7C1,
DENND1C, CCDC70, ZNF764, SLC22A13, SLC22A17, OR1A2, BAZ2A, PSMD2, HDAC6, DCUN1D2, GRIP1, C2CD3, KDM6B, LAMA1, PCDHB6, RPL18, GRIA1, DHODH, CDH20, TLE6, ZNF778, GNAO1, RPL13, LOC145678, IFT54,
RASGRF1, SNAI1, KIF21B, PRELID3A, NAA40, KCNB2, ADARB2, IL17A, PSG2, FOXE3, RBM26, ETFB, RPL7, PSG1, LRRC37BP1, HUNK, UBXN1, CADM4, BAIAP2, RAB3A, EPS15L1, KLF17P1, PADI3, MYCT1, OR7E19P,
RASSF8, NEUROD6, PEX5L, MAP1A, SCN11A, SPTBN5, WSCD1, GLP1R, SMIM2, KLHL1, ZSCAN12, TMEM94, ADAMTSL2, CFAP410, MAGEB4, SOX2, DNAH3, FAM131B, EDN2, LARGE1, CYB561, RECQL5, PICK1, SEMA6D, CD84

Down-regulated or lower (300):
NR2F6, ZNRF4, OR1G1, CDC25C, GSTM4, OSGEP, MPL, JAG1, CCDC134, RUNX2, STRN, PTPRJ, VCL, GPR31, TOLLIP, CTDSP1, GALK1, MCPH1, CDK5RAP2, NRDE2, PIGO, OCEL1, ANXA2, PDLIM7, PEX5,
NOCT, MTMR14, SLC2A4, KIF25-AS1, ATXN7L1, USP16, UBE3C, PKDREJ, CDKL5, TSPO2, VSX1, NCKIPSD, POLDIP3, PGAP2, DTWD1, TXNL4A, HTR1D, HDAC3, MTNR1B, RASL11B, ADSL, PUF60, NIN, MAP2K7, COL19A1,
GUCA1B, DNAJC8, PSMA1, UEVLD, ZIC4, SLC25A40, C2CD5, NOL10, ABCB8, ICMT, SYK, PDZD7, H2BC3, RTCB, FAM76A, TADA3, FN3KRP, NRBP1, FSTL4, HFE, ECH1, SCLY, OR10C1, ILK, KPLCE,
BCL7C, INSL6, SLC25A22, MC3R, TRPC4, ACOT11, BANF1, AOC2, KLHL18, NLRX1, LIMD1, NCR1, COPS6, FBXO22, SERGEF, YY2, DEFB126, DNAJC16, GPX5, CLASP2, TSKS, GLE1, KBTBD4, SLC9A2, GPR137,
C3orf36, FGD6, PLA2G2E, LOXL3, POLR2C, TTC27, TXNRD3, AGFG2, YIF1B, FRMD8, H3-4, ERCC4, DMAC2L, GET3, LPCAT4, RFC1, PLEKHM2, ATF6B, PGM5, ATOSB, ATG10, ASIC4, DVL2, PSG11, PPFIA1,
TRBC2, EXOG, NCAPH2, FYCO1, CDC123, DCAF1, C3, MAPRE3, OXSM, RBP3, PSMC3, MAU2, GPATCH4, DIO3, DRG1, CCDC87, ACTR5, CDK5RAP1, ZC3H15, SGF29, MRPS14, LPP, UNC45A, FNTB, TEAD4,
EVPL, H2AP, GMEB1, AGO1, SPR, APOOL, PSMD11, ARFGEF2, TIMP1, CSDC2, GNAS, RGS11, FTL, MTMR3, TAB1, HMOX2, SSTR5, CEP250, ARSF, MAPK4, EIF3F, WSCD2, ZSCAN32, PSME1, SNX17,
CBR3, FAM86C1P, GPR39, PRKAR2A, SNTB2, COQ3, GH2, IL17RC, GLRA1, DCAF10, LONRF3, CACNG5, SLC19A4P, ZCCHC4, HCRT, GABARAPL3, ZMAT5, COPB2, GPR45, THOC5, ZDHHC3, RGS12, SETD2, FGF16, DKFZP434A062,
STYXL1, SLITRK5, INSR, PRKCA, GGA2, SHCBP1L, ASIC3, KRTAP5-9, RPS14, NDUFAF5, APEH, XRCC6, SELL, SENP3, MOSPD3, PTGER1, SGCA, SEMA7A, TNS1, LRRC23, USP29, APBB1, POU3F4, NUP88, RAB28,
MSH6, CENPS, UMPS, RAB27A, HYAL2, MEPE, USP39, RPS3, FKBPL, KSR1, EDEM2, USP21, ZMYM6, SZRD1, PCYT1A, GOLGA1, DKKL1, MGAT5, SLC9A7, SRF, STIM1, CHRNG, POMC, ASPA, SENP2,
NMRK2, ILKAP, DUS4L, ANGPT4, EXOSC2, CHMP2B, SMURF1, LRP5, RRAGB, FBXO42, OR5I1, BAP1, MVP, PHEX, PSME4, PRKACG, F2RL2, NFS1, SCNN1D, RFXAP, AAR2, PPP2R5D, TFIP11, GAS2L1, RERE,
CNNM1, RASSF7, PVR, ANXA13, HNF4G, CCHCR1, SCN2B, CEP76, RPS6KB2, MRPS18C, HSD17B14, ENTREP3, SCIN, ASTE1, PSMB6, GCFC2, HLA-DRB6, SCCPDH, PYCR3, ACTR8, NOP14-AS1, PAX1, CER1, CRACDL, LOC100131532
